CPC020 PC3 6H-vidarabine-10.0
Homo sapiens, Enrichr library LINCS L1000 Chem Pert

Set type: genes differentially expressed after treatment with a drug or compound
Resource: https://clue.io/

Up-regulated or higher (17):
ANO10 ATF4 BAX BTD C6orf62 CCDC25 CDC14B CILP CNOT4 CYLD DNAH3 ENPP1 GORASP2 H2AC11 HNRNPL NPY REX1BD

Down-regulated or lower (29):
- TBC1D1 (TBC1 domain family member 1)
- ALG12 (ALG12 alpha-1,6-mannosyltransferase)
- TMT1A (thiol methyltransferase 1A)
- NTRK2 (neurotrophic receptor tyrosine kinase 2)
- CDKL5 (cyclin dependent kinase like 5)
- CNOT8 (CCR4-NOT transcription complex subunit 8)
- PRUNE1 (prune exopolyphosphatase 1)
- CUL9 (cullin 9)
- GTF2A1 (general transcription factor IIA subunit 1)
- DAXX (death domain associated protein)
- LAMB4 (laminin subunit beta 4)
- OPRM1 (opioid receptor mu 1)
- HFE (homeostatic iron regulator)
- RREB1 (ras responsive element binding protein 1)
- ADCY9 (adenylate cyclase 9)
- OXCT1 (3-oxoacid CoA-transferase 1)
- CD84 (CD84 molecule)
- GPATCH3 (G-patch domain containing 3)
- TFDP1 (transcription factor Dp-1)
- CENPS (centromere protein S)
- CNOT3 (CCR4-NOT transcription complex subunit 3)
- BEND5 (BEN domain containing 5)
- AP1M2 (adaptor related protein complex 1 subunit mu 2)
- COL5A1 (collagen type V alpha 1 chain)
- IFI44L (interferon induced protein 44 like)
- RPN1 (ribophorin I)
- CEBPB (CCAAT enhancer binding protein beta)
- ITGB5 (integrin subunit beta 5)
- AURKA (aurora kinase A)
